Glycine-2000 mg/kg in CMC-Rat-Kidney-1d
Rattus norvegicus, Enrichr library DrugMatrix

Set type: genes differentially expressed in rat or human cells and tissues after a compound
Resource: https://ntp.niehs.nih.gov/drugmatrix/

Up-regulated or higher (350):
Selenoh Mob4 Ppie Sesn1 Lsm3 Psmb7 Ube2e2 Ubxn6 Gadd45gip1 Med21 Sec11c Vdac3 Tmed2 Nudt7 Mrps33 Kgd4 Rpsa Fcgrt Mdh2 Rnls Sod2 Mrps23 C1h11orf58 Serf2 Sar1b
Hspe1 Tmem256 Adi1 Psma5 Mcee Tspan8 Pttg1ip Btf3 Tceal9 Dnpep Tmem14c Dnajc24 Hsbp1 Mrpl50 Xpo1 Dusp11 Ssc4d LOC690109 Ccl6 S100a4 Tspan12 Mtmr6 P4hb Smim14 Park7
Ptgds Mrps7 Mtx2 Nubp1 Tmem218 Rps20 Gal Nae1 Atp5f1d Hprt1 Epcam Mif Eif5 Ces1c Folr1 Rpl10 Inmt Mrps35 C18h18orf32 Mrpl41 Dmac1 Sdhb Pgm2 Slc35b3 Lmbrd1
Cryzl1 Ltap1 Pgcka1 Decr1 Ugp2 Ntmt1 Eci3 Cox5a Arl6 Auh Bbs2 Brox Dnajc15 Gclm Eif3g LOC494529 Cavin2 Cdc50a C5h1orf210 Mrps5 Sephs2 Fahd2a Anxa1 Mpdu1 Kat5
Dstn Selenof Smim7 Dlg1 Naxd Slc22a18 Cul3 Mpc1 Mrps24 Mrpl9 Trappc2 Ppp1r1a Cox7b Lrrc42 Plpbp Cdk1 Ca2 Gpx3 Rps19 Rnaset2 Echs1 Dnaja2 Msrb1 Tyrobp Ing4
Ciao2a Ankrd46 Jagn1 Psma6 Polr2g Tprg1l Scoc Anp32a Cstb Dram2 Capg Pnp Snrnp27 Sertad1 Cct2 Tacstd2 Tmem147 Ndufb11 Atp5f1c Sdhd Calml4 Prdx2 Pfdn5 Higd2a Tbca
Ndufs2 Psph Bles03 Vps25 Acat1 Naxe Tmem126a Fn3k Yrdc Mterf4 Bri3 Acot13 Anpep Pole4 Eef1e1 Tmem223 Atp5pb Pdcd6ip Plin3 Tbce S100a1 Mtch2 Cltrn Gbe1 Clpp
Lactb2 Ttc1 Cdc42 Hikeshi Ndufs7 Rpl32 Ccz1 Rab5if Hpgd Selenow Phpt1 Emcn Prp2 Ostf1 Actr6 Ldha Tpd52l1 Nit2 Mrpl28 Mrpl16 Gdi2 Rnpep Ldhal1 Rarres2 Lamtor2
Dph3 Grpel1 Txndc12 Rps8 Emb Rangrf Ndufb5 Gsta2 Ctsf Phb2 Glyatl2 Atp6v1h Pabir1 Mat2b Pfdn1 Cops9 Atraid Bdh2 Lamtor3 C1galt1c1 Tmlhe Snw1 Nnt Clcnka Cdo1
Rbp1 Rhoc Trappc2l Psme1 RGD1565157 Ptcd3 Fbxl5 Cox14 Timm17a H1f0 Cbr4 Tmem50a Gnpnat1 Cept1 Urod Mrpl45 Ube2b Stx7 Gchfr Eif2s2 Arpc1a Rdm1 Rps10 G3bp2 Dus1l
Vkorc1 Cggbp1 Ppp1ca Tmt1a Cnn3 Fth1 Atp5po Minpp1 Idh3g Pgap6 Usp3 Abcb6 Kcna2 Sfr1 Lias Rpl13a Laptm4b Pet100 Clybl Kifc1 Bkgd Bckdhb Npc2 Clns1a Exosc5
Oser1 Txnl4b Dctpp1 Tsen34 Kiaa1191 Use1 Echdc2 S100a16 Ndufb8 Akr1b1 Erlin1 Polr2f RGD1564906 Bola1 Acsm2 Eef1b2 Pgk1 Ccdc126 Vps29 Prpsap2 Abhd14a Lamtor1 Dhrs11 Txn1 Lage3
Cisd1 Cdc5l Uqcc2 Pbld1 Taf11 Mrpl15 Itm2c Churc1 Nek7 C1h9orf85 Cmc1 Ube2z Mccc1 Nme3 Hadh Aspa Dcn Rps11 Tfam Mrpl53 Fmc1 Tmed7 Rps6 Septin4 Apoe
Rab11a Selenop Mgst1 Hadhb B3GNT1 Pop5 Ypel3 Atp5mc2 Sostdc1 Iah1 Fgf9 Washc3 Hacl1 Skic8 Psmb10 Dao Mrpl32 Ndufa10l1 Mrpl14 Gpx8 Macrod1 Trap1 Calm2 Hdhd2 Timm23

Down-regulated or lower (250):
Srsf5, Ethe1, Gatm, Aadat, Atp6ap2, Ndufb7, Son, Pxmp4, Rpl39, Sft2d2, Os9, Dgkg, Fbp1, Isyna1, Tardbp, Cdv3l1, Cbx6, Galnt11, Cmtr1, Trak1, Hmgn1, Slc4a4, Zfp36l1, Calm3, Pts,
Igfbp5, Tpt1, Lamp1, Wbp2, Nme1, Ddc, Tmbim6, Mpst, Stard10, Copz1, Atp5mc3, Ndel1, Cyp51, Rida, Krt7, Ppp2cb, Jkamp, C13h1orf115, Hspa5, Bckdk, Sparc, Spp2, Ppp2ca, Ip6k1, Rab11fip3,
Plcg1, Igsf11, Hnrnpm, Atp5f1a, Samm50, Popdc2, Ccn2, Ndrg1, Fbxw11, Prodh2, Mtarc2, HIST1H4B, Hnrnpk, Acd, Tsc22d1, Acta2, Psmd2, Coa5, Abhd17c, Cmbl, Nipsnap1, Rraga, Dab2ip, Wbp1l, Tpcn1,
Degs1, Acss2, Kank1, Sdcbp, Ccdc47, Rbis, Irf2bpl, Chchd3, Tubb4b, Ap2m1, Eif5b-ps1, Sptbn1, Egf, Plpp3, Acp2, Rpl6, Ggh, Esd, Flna, Slc29a3, Wsb2, Hand1, Pcbp1, Cryab, Pck1,
Etnk1, Lrp2, Sert1, Fbln5, Ola1, Dusp3, Nherf1, Tspan3, Acy1, Bach1, Mfn2, Rab6a, Anp32e, Mrfap1, Wdr83os, Cndp1, G6pc1, Tns1, Osgin1, Tmem150a, Adora3, Acadm, Furin, Hibadh, Prkar2a,
Wdfy1, Bsg, C1qbp, Tmem51, Xpo7, Dpp4, Slc25a3, Gstt3, Aifm1, Slc6a8, Rpl29, Rtl8a, Adamts1, Tmed9, Acaa2, Cx3cl1, Ldhb, Crat, Enpep, Ankrd13c, Ybx1, Chd1l, Wdr1, Cycs, Mpnd,
Raly, Ctsh, Rpl23, Gstp1, Depp1, Micos10, Dynll1, Ptpn11, Smpd1, Ptprj, Rps3a, Mbd3, Grhpr, Dnttip2, Rnasek, Ak3, Slc25a30, Eps8, Dmgdh, Efr3a, Slc22a1, Cd74, Tst, Rnf19a, Nlgn2,
Babam2, Ifrd1, Trpm7, Akap17a, Atrnl1, Erp29, Gclc, Uqcrh, Akr1a1, Rab11fip5, Cisd3, Smad5, Kdelr1, Tatdn2, PTHR1, Pah, Camk2n1, Dst, Atp1b1, Slc19a1, Amfr, Eef2, Slc3a1, Cyb5a, Ndfip1,
Gpm6a, Kctd6, Calb1, Swi5, Hspa8, Comt, Vdac2, Mxd4, Psma4, Clta, Copb2, Mgll, Fam91a1, Akr7a3, Adam15, Rps15, Ndufb10, Sat2, Prph, Pacc1, Palm2akap2, Umod, Aldh6a1, Hmga2, Ctbp1,
Slc22a2, Tgoln2, Nit1, Tagln2, Glul, Lrpap1, Slc22a12, Xylb, Stat3, Glod5, Sorbs1, Ezr, RT1-Da, Mpp1, Trim28, Cfl1, Apcs, Emc3, Mgat4b, Sgta, Pecr, Odc1, Acox1, Ei24, Ewsr1
